Organism: Homo sapiens
Source: Enrichr library Disease Perturbations from GEO
Set type: genes differentially expressed in disease samples or models against controls
Resource: http://www.ncbi.nlm.nih.gov/geo/

Up-regulated or higher (349):
TFEC, ASB14, RPS4Y2, RSL24D1, CCL8, FAM24A, KRT16P2, LINC00899, CPB2, DUSP21, MRPL13, LDHAL6B, CC2D2B, LINC00658, LEMD1, HYDIN, PSMA8, RAB6B, PCDHB15, MYCNUT, SLC46A2, CNTN6, IMPG1, PDC, HS3ST3A1,
RGPD6, EREG, RPL41, GAS5, SHISA3, CMAHP, ZNF610, FAM218A, RPL34, LOC100294362, KTN1-AS1, RPS27L, FGB, PLPPR4, POSTN, RBM11, CPNE4, PAK3, TMPRSS11A, MISO1, CHMP5, PFDN5, OBP2A, KRT36, LNX1,
FOLR3, PRKACB, HOXC13-AS, MYH8, GCNT2, PSMC6, GREM1, RPS3A, DNAJC5B, HES5, PRSS35, HBG1, HNMT, LYZL6, INSRR, ADGRE4P, C20orf173, MAPK10, LPAR6, UQCRB, TDRD5, NKX6-2, COX7B, LOC100130193, ATOH1,
ZNF730, CRB2, MAEL, ACTR6, LOC285389, VAMP1, IFT74, SORCS3, GPR34, CST6, LPL, SLC5A8, LOC643441, SUB1, CLEC2B, ERV3-2, ZNF28, SLC25A21, SMLR1, SPAM1, SEC14L5, ADAM29, TMEM196, SVIP, PAGE2B,
PIK3C2G, KRTAP17-1, ALDH1L1-AS2, ERVV-1, ZNF112, SIGLEC12, OR51B4, CXCL17, SYT1, LOC100507521, NPY2R, ANXA1, CTXN3, DHRS7C, TPT1P8, WNT16, PAGE1, FABP12, CENPK, OR3A1, ACTRT2, KL, OR4C1P, COX16, MGC2889,
RPS7, WFDC11, KLHL1, TXLNB, GORAB, TEX15, CALHM4, MAGI2-AS3, TRMT11, DEFB126, CD69, ZBTB26, HOXA9, RNF182, SH2D4A, CLEC4D, EXOC3L4, PTCD2, MRPL47, NR0B1, COMMD8, ZNF407-AS1, CRH, C7orf57, LINC00917,
CAPS2, SP7, LINC00621, QPCTL, GLB1L3, TMEM119, FERMT2, HS3ST2, CENPA, JRKL, RPL31, PAGE5, SNORC, SPIN4, ZNF383, CDHR4, SLC36A2, ADAMTS9-AS2, TCF21, LOC653581, TOMM7, HAS2, ITGA8, MYSM1, OR5AK2,
RELN, BPIFC, CLECL1, RPS24, SCRG1, ZNF442, SPATA8-AS1, LRRC10B, INSM2, FRMD7, FLRT3, LOC100506317, PRAMEF2, CSTA, CRYGB, SPMIP3, LINC00892, ALPK2, RPL7, C2orf76, CXCL10, LOC100129620, CYLC1, ZFHX4, RPS17,
ZNF847P, ADAM30, CAMSAP2, RS1, CAPZA2, PHF12, PDK4, KRABD1, GSTA5, MMP7, CERS3, RPS4Y1, TLX1, CCDC148-AS1, HMGB2, MED14OS, SCOC-AS1, TMEM47, CLEC12B, TMEM126B, RAP2C-AS1, SPATA6L, TOGARAM1, RASSF8-AS1, EIF1AY,
MYNN, NAV3, PPARGC1A, LINC00309, TXLNGY, RPL9, NAT1, FREM1, RPL21, COPS2, MRPL1, CYP11B2, LPAR1, DRC1, ZNF415, EFCAB7, EVI2A, SLC30A6, TPO, EPCAM, LPAL2, MRPS18C, PP13439, TRIM52-AS1, KCNS2,
TAS2R50, OCLN, XRCC4, MAB21L1, CBX3P2, RPL36A, EBF2, GLRA4, ANKRD40, LOC100506098, COXFA4, OR10J1, CSN3, ZNF19, LOC643802, TREM2, OTC, GLYCAM1, SULT1C2, PKD1L3, RGS1, EPHA6, GALNT9, CHL1, LOC51145,
BTNL3, TSSK6, RLN2, LIN52, THAP9-AS1, RPS7P5, IGSF11-AS1, DSG4, UGT2B17, ANO5, CLIC2, KCNS3, SLC1A2, LYZL2, RNF150, LOC645321, HAT1, RPL26, TLCD5, BTNL10P, FBP2, COL11A1, SPARCL1, ST8SIA6-AS1, TERB2,
PRO1804, SNAPC1, KANK4, USP53, TTC39A, ABCD2, TMPRSS11F, RPL39, SULT2B1, WDR76, SCG2, PHF21B, AADACL2, CARD16, ETDB, RBMY2FP, IL12A, TAFA1, GSTA1, ZCRB1, PKIB, TMEM225, MIR4453HG, COX7C, PAGE2,
ENDOU, RPL26L1, RPL22L1, LOC101927592, C1QL2, PFDN4, EAF2, LY96, MAGEA5P, CCDC54, KDM5D, ZNF484, KANSL1-AS1, ZDBF2, LOC100506125, SLN, MIR9-2HG, ACTRT1, PRSS16, NEFL, SNRPG, GON7, ERICH5, USP27X-DT

Down-regulated or lower (251):
MAGEB4, DEFB103B, SCN1B, ABCB4, LOC101927446, CLIC3, ZNF483, ARMH4, ANKRD34A, VCAM1, MGC39584, CDH8, EPB41L4A, MBL1P, GRM8, TRIM54, OTOR, FLJ40712, PITPNM3, NPCDR1, CNTNAP4, MB, RBM26-AS1, CREBBP, IL20,
KLF3-AS1, MDH1B, CFHR1, TPTE2, KRTAP13-2, MUC22, CCDC140, TNK2-AS1, PHACTR3, SLC45A1, LINC00896, SRRM2, SLC66A1LP, PCDH10, LOC101927305, ATP8B1, PEBP4, LOC100505784, AQP12A, ELOVL2-AS1, NLRP2, SPAG8, SOX1-OT, AWAT1, ZNF479,
KCNIP1, WASL, ACE2, DACH2, DCTN1-AS1, NOXRED1, HDC, PDRG1, LINC01111, RIPPLY2, SKIDA1, DEFB105B, GGNBP1, KRT25, TEX46, KRT222, LDLRAD1, SLITRK5, ADAMTS8, ARK2C, CATSPERT, TMPRSS11D, HCRTR2, TBX21, ANGPTL5,
RGS9, TMC7, PALM2AKAP2, ZNF827, CBLN4, GINS1, TNMD, ABCB11, PLCXD3, HASPIN, NCR1, LOC100134317, FAM111B, AKAP3, ADAMTS3, TNN, FAM153B, TMPRSS11B, LOC100126784, SAA3P, PTH, LRRIQ1, KLK15, PDCD11, RPE65,
CATX-1, CDH16, FBF1, SCN1A, ULBP1, GLIS3-AS1, ANKRD30BL, ASAP1-IT1, RBP2, EOMES, ROPN1L-AS1, LTF, NBPF19, CT45A1, LOC414300, TRIM51, PCSK2, KCNN1, RUNX1-IT1, LHFPL1, STATH, RAET1E, FLJ36848, ZNF350-AS1, FAM90A1,
LMX1B, TAGLN3, DDX4, KIRREL3-AS3, FABP2, MYOM2, CYP39A1, H1-6, VN1R4, MARVELD2, LINC01234, MYZAP, LINC01548, LOC100132593, FRZB, LOC100129447, MAMDC2, RNU12, UBXN7, DIRAS3, PSG9, SSMEM1, LOC643549, NMUR1, CSRP3,
LOC100129397, SNCAIP-AS3, BIRC8, ACTN2, LINGO2, ZNF385D-AS1, ADGRG1, LOC153811, DRD5P2, ISX, LINC00905, CCM2L, MCHR1, VIT, GRHL2, RABGAP1, INSYN2A, MLC1, PRO1596, RFX6, GRIK1, TTTY1, SPON2, TSPAN16, HOXB1,
FGFBP1, IL17RB, CNTFR, LOC100291323, TBC1D3B, CMKLR1, CX3CR1, IGHG4, ATP2B2, KRTAP4-7, EYA1, SHROOM4, RFTN2, FAM151A, SLC51B, HYAL4, GNAO1-AS1, LINC00939, EFCAB13, SOX9-AS1, PRSS30P, TPSAB1, ANKRD20A11P, HSPB3, CNGA3,
C10orf53, ZNF876P, LOC729866, AKR1E2, COL4A4, MBD3L2, CD38, ADRB1, ACMSD, ZNF354C, LGALS16, ERVMER34-1, ACTN3, ANGPTL7, TTPA, CCDC81, PPP1R36, LOC100505912, GRAPL, WFDC6, CTCFL, MIPOL1, LYPD8, DEFB127, S1PR5,
ANKRD36BP1, RIPPLY1, BNC1, SLCO1B1, DPPA3, LOC253805, HOXC4, SLC25A2, TRPA1, HOXA11, SLED1, CHP2, MYL1, CEACAM5, LINC00707, TAS2R1, SULT1E1, CRPPA, EGR3, GOLGA8EP, KIAA0087, LOC647323, HTR2A, KCTD4, CHSY3,
MAGEE2

Set: psoriatic arthritis DOID-9008 human GSE61281 sample 696
Study: GSE61281
